Salicylic acid_SW 1088
Homo sapiens, Harmonizome dataset Tahoe Therapeutics Tahoe 100M Perturbation Atlas

Salicylic acid perturbation in SW 1088 cell line (Tahoe Therapeutics)

Set type: drug perturbation
Association: gene-drug perturbation associations by differential expression of gene following drug perturbation
Measurement: gene expression by RNA-seq

Increased expression (100):
COL6A3, AHNAK, CDH13, NRXN3, TRIO, IGFBP3, ERRFI1, EXT1, MYH9, TIMP3, COL5A1, EGFR, KYNU, VEGFC, FAM13A, SAMD4A, COL7A1, FN1, ITGA2, VEGFA, AGAP1, GBE1, TTC3, ZCCHC7, SEMA5A,
ANO6, KCNMA1, PLOD2, SPTBN1, EXOC4, PDLIM5, ATXN1, MACF1, RUNX1, PHLDA1, GLIS3, ARB2A, KAZN, TNS3, FAM20C, PSD3, FNDC3B, CXCL8, CANX, ASCC3, ZNF638, BBS9, LOX, MAP4K4, SRGAP1,
EFNA5, COPA, ZBTB20, ANXA5, DNAH11, PLEC, PRELID2, PTPRM, INTS6, CNOT1, ACTN1, ATP2B1, SMAD3, HDAC9, FNIP1, SEPTIN9, PALM2AKAP2, MMP12, STC2, ZMIZ1, FAM120B, SDC4, HIVEP2, KIRREL1, ABLIM3,
ASPH, DST, SOX5, GYS1, ITPR1, VCL, EHBP1, LIMS1, ARHGAP24, USP9X, SETBP1, AKAP9, STK10, HYCC1, YME1L1, BACE2, LHFPL2, ROBO1, TSC22D2, FHIT, KDM4C, ARHGEF10, HIP1, IGF2, IL6

Decreased expression (100):
- GAPDH (glyceraldehyde-3-phosphate dehydrogenase)
- MT2A (metallothionein 2A)
- B2M (beta-2-microglobulin)
- SPARC (secreted protein acidic and cysteine rich)
- TMSB10 (thymosin beta 10)
- VIM (vimentin)
- PTMA (prothymosin alpha)
- HLA-B (major histocompatibility complex, class I, B)
- MT1X (metallothionein 1X)
- IGFBP7 (insulin like growth factor binding protein 7)
- FTL (ferritin light chain)
- RPL11 (ribosomal protein L11)
- LGALS1 (galectin 1)
- NUCKS1 (nuclear casein kinase and cyclin dependent kinase substrate 1)
- ANLN (anillin, actin binding protein)
- EIF1 (eukaryotic translation initiation factor 1)
- PDIA3 (protein disulfide isomerase family A member 3)
- ARL6IP1 (ARL6 interacting reticulophagy regulator 1)
- TMEM158 (transmembrane protein 158)
- TOP2A (DNA topoisomerase II alpha)
- SERPINE1 (serpin family E member 1)
- H3-3B (H3.3 histone B)
- COL1A2 (collagen type I alpha 2 chain)
- RPS8 (ribosomal protein S8)
- PABPC1 (poly(A) binding protein cytoplasmic 1)
- PTN (pleiotrophin)
- HLA-A (major histocompatibility complex, class I, A)
- ELL2 (elongation factor for RNA polymerase II 2)
- TPT1 (tumor protein, translationally-controlled 1)
- P4HA1 (prolyl 4-hydroxylase subunit alpha 1)
- TGFBI (transforming growth factor beta induced)
- LOC112694756 (uncharaterized LOC112694756)
- S100A6 (S100 calcium binding protein A6)
- PKM (pyruvate kinase M1/2)
- CD44 (CD44 molecule (IN blood group))
- POTEF (POTE ankyrin domain family member F)
- HNRNPU (heterogeneous nuclear ribonucleoprotein U)
- MKI67 (marker of proliferation Ki-67)
- RPL34 (ribosomal protein L34)
- RPL35A (ribosomal protein L35a)
- S100A10 (S100 calcium binding protein A10)
- RPLP1 (ribosomal protein lateral stalk subunit P1)
- PFN1 (profilin 1)
- MAP1B (microtubule associated protein 1B)
- GNAS (GNAS complex locus)
- CXCL3 (C-X-C motif chemokine ligand 3)
- S100A9 (S100 calcium binding protein A9)
- ITGB1 (integrin subunit beta 1)
- PTPN12 (protein tyrosine phosphatase non-receptor type 12)
- BSG (basigin (Ok blood group))
- MTPN (myotrophin)
- RTN4 (reticulon 4)
- RPS6 (ribosomal protein S6)
- RPL12 (ribosomal protein L12)
- SEPTIN7 (septin 7)
- RPS2 (ribosomal protein S2)
- KMT2E (lysine methyltransferase 2E (inactive))
- HMGB1 (high mobility group box 1)
- ZNF292 (zinc finger protein 292)
- TIMP1 (TIMP metallopeptidase inhibitor 1)
- TFG (trafficking from ER to golgi regulator)
- STC1 (stanniocalcin 1)
- HMGB2 (high mobility group box 2)
- RPL17-C18orf32 (RPL17-C18orf32 readthrough)
- ERO1A (endoplasmic reticulum oxidoreductase 1 alpha)
- RPL19 (ribosomal protein L19)
- MARCKS (myristoylated alanine rich protein kinase C substrate)
- MATR3 (matrin 3)
- CALM2 (calmodulin 2)
- TUBA1B (tubulin alpha 1b)
- RPS24 (ribosomal protein S24)
- TPX2 (TPX2 microtubule nucleation factor)
- KHDRBS1 (KH RNA binding domain containing, signal transduction associated 1)
- LAMB1 (laminin subunit beta 1)
- RPS5 (ribosomal protein S5)
- CKAP2 (cytoskeleton associated protein 2)
- RPS23 (ribosomal protein S23)
- GOLGA4 (golgin A4)
- ACTG1 (actin gamma 1)
- RPL15 (ribosomal protein L15)
- RPLP2 (ribosomal protein lateral stalk subunit P2)
- CCDC88A (coiled-coil and HOOK domain protein 88A)
- RACK1 (receptor for activated C kinase 1)
- HLA-C (major histocompatibility complex, class I, C)
- SETD5 (SET domain containing 5)
- LRRFIP1 (LRR binding FLII interacting protein 1)
- RPL31 (ribosomal protein L31)
- PPME1 (protein phosphatase methylesterase 1)
- SRSF11 (serine and arginine rich splicing factor 11)
- EGR1 (early growth response 1)
- SUB1 (SUB1 regulator of transcription)
- ANKRD17 (ankyrin repeat domain 17)
- RPL26 (ribosomal protein L26)
- VEZT (vezatin, adherens junctions transmembrane protein)
- ITFG1 (integrin alpha FG-GAP repeat containing 1)
- SCAF11 (SR-related CTD associated factor 11)
- CST3 (cystatin C)
- RPL7 (ribosomal protein L7)
- PIK3C2A (phosphatidylinositol-4-phosphate 3-kinase catalytic subunit type 2 alpha)
- ATP5F1E (ATP synthase F1 subunit epsilon)
